Organism: Homo sapiens
Source: Enrichr library LINCS L1000 Chem Pert
Set type: genes differentially expressed after treatment with a drug or compound
Resource: https://clue.io/

Up-regulated or higher (91):
- VIM (vimentin)
- FOLH1 (folate hydrolase 1)
- PRAME (PRAME nuclear receptor transcriptional regulator)
- CSTB (cystatin B)
- COL6A3 (collagen type VI alpha 3 chain)
- EPCAM (epithelial cell adhesion molecule)
- MDFIC (MyoD family inhibitor domain containing)
- ECHDC2 (enoyl-CoA hydratase domain containing 2)
- LTBP1 (latent transforming growth factor beta binding protein 1)
- ATP10B (ATPase phospholipid transporting 10B (putative))
- COL3A1 (collagen type III alpha 1 chain)
- CAPN1 (calpain 1)
- SCPEP1 (serine carboxypeptidase 1)
- SEPTIN8 (septin 8)
- CLNS1A (chloride nucleotide-sensitive channel 1A)
- TSPO (translocator protein)
- MAGEA6 (MAGE family member A6)
- TFPI2 (tissue factor pathway inhibitor 2)
- OLFM4 (olfactomedin 4)
- TSPAN31 (tetraspanin 31)
- MFAP3L (microfibril associated protein 3 like)
- RCAN1 (regulator of calcineurin 1)
- ENO1 (enolase 1)
- MGST3 (microsomal glutathione S-transferase 3)
- CXCL8 (C-X-C motif chemokine ligand 8)
- BLNK (B cell linker)
- COL5A2 (collagen type V alpha 2 chain)
- TYROBP (transmembrane immune signaling adaptor TYROBP)
- STC1 (stanniocalcin 1)
- CEACAM6 (CEA cell adhesion molecule 6)
- MAOA (monoamine oxidase A)
- GPNMB (glycoprotein nmb)
- NEBL (nebulette)
- PDK4 (pyruvate dehydrogenase kinase 4)
- RRAGD (Ras related GTP binding D)
- CTTN (cortactin)
- TUSC3 (tumor suppressor candidate 3)
- RHOQ (ras homolog family member Q)
- ESRP1 (epithelial splicing regulatory protein 1)
- AQP9 (aquaporin 9)
- G0S2 (G0/G1 switch 2)
- SCP2 (sterol carrier protein 2)
- AMFR (autocrine motility factor receptor)
- ME1 (malic enzyme 1)
- GUK1 (guanylate kinase 1)
- TGFA (transforming growth factor alpha)
- PGD (phosphogluconate dehydrogenase)
- MPP1 (MAGUK p55 scaffold protein 1)
- GM2A (ganglioside GM2 activator)
- CYP1B1 (cytochrome P450 family 1 subfamily B member 1)
- RIOK3 (RIO kinase 3)
- SEL1L3 (SEL1L family member 3)
- HBB (hemoglobin subunit beta)
- SLC39A8 (solute carrier family 39 member 8)
- HBE1 (hemoglobin subunit epsilon 1)
- ANP32E (acidic nuclear phosphoprotein 32 family member E)
- FMO2 (flavin containing dimethylaniline monoxygenase 2)
- GALNT7 (polypeptide N-acetylgalactosaminyltransferase 7)
- MAGEA3 (MAGE family member A3)
- HTATIP2 (HIV-1 Tat interactive protein 2)
- LGMN (legumain)
- ADD3 (adducin 3)
- ALDH1A3 (aldehyde dehydrogenase 1 family member A3)
- ADAMTS1 (ADAM metallopeptidase with thrombospondin type 1 motif 1)
- IFITM1 (interferon induced transmembrane protein 1)
- GSTP1 (glutathione S-transferase pi 1)
- UCHL1 (ubiquitin C-terminal hydrolase L1)
- IGFBP3 (insulin like growth factor binding protein 3)
- RAB25 (RAB25, member RAS oncogene family)
- HSD11B1 (hydroxysteroid 11-beta dehydrogenase 1)
- CD9 (CD9 molecule)
- KCNK1 (potassium two pore domain channel subfamily K member 1)
- CFD (complement factor D)
- SELENOW (selenoprotein W)
- MAL (mal, T cell differentiation protein (MAL blood group))
- MAGEA12 (MAGE family member A12)
- CLDN10 (claudin 10)
- F13A1 (coagulation factor XIII A chain)
- EHF (ETS homologous factor)
- GOLGA8H (golgin A8 family member H)
- LDHB (lactate dehydrogenase B)
- PIK3C2B (phosphatidylinositol-4-phosphate 3-kinase catalytic subunit type 2 beta)
- HIP1 (huntingtin interacting protein 1)
- TRBC1 (T cell receptor beta constant 1)
- SPINT2 (serine peptidase inhibitor, Kunitz type 2)
- PGGHG (protein-glucosylgalactosylhydroxylysine glucosidase)
- SERPINI1 (serpin family I member 1)
- NQO1 (NAD(P)H quinone dehydrogenase 1)
- PPIC (peptidylprolyl isomerase C)
- POSTN (periostin)
- GALNT12 (polypeptide N-acetylgalactosaminyltransferase 12)

Down-regulated or lower (75):
- CHERP (calcium homeostasis endoplasmic reticulum protein)
- AURKA (aurora kinase A)
- TLE1 (TLE family member 1, transcriptional corepressor)
- KRT14 (keratin 14)
- RNF19B (ring finger protein 19B)
- CNN3 (calponin 3)
- IER3 (immediate early response 3)
- NUP62 (nucleoporin 62)
- USP6NL (USP6 N-terminal like)
- TUBB2A (tubulin beta 2A class IIa)
- LDLR (low density lipoprotein receptor)
- SMAD1 (SMAD family member 1)
- XBP1 (X-box binding protein 1)
- TYMS (thymidylate synthetase)
- DNAJA1 (DnaJ heat shock protein family (Hsp40) member A1)
- NFKBIA (NFKB inhibitor alpha)
- KRT17 (keratin 17)
- HMOX1 (heme oxygenase 1)
- GLOD4 (glyoxalase domain containing 4)
- ADGRG6 (adhesion G protein-coupled receptor G6)
- CDKN1A (cyclin dependent kinase inhibitor 1A)
- JCHAIN (joining chain of multimeric IgA and IgM)
- JMJD6 (jumonji domain containing 6, arginine demethylase and lysine hydroxylase)
- CALML5 (calmodulin like 5)
- SLC38A2 (solute carrier family 38 member 2)
- IDI1 (isopentenyl-diphosphate delta isomerase 1)
- PTP4A1 (protein tyrosine phosphatase 4A1)
- HSPA8 (heat shock protein family A (Hsp70) member 8)
- ASS1 (argininosuccinate synthase 1)
- CCNA2 (cyclin A2)
- NDC80 (NDC80 kinetochore complex component)
- IER5 (immediate early response 5)
- TBP (TATA-box binding protein)
- GBP2 (guanylate binding protein 2)
- TCP1 (t-complex 1)
- NOP56 (NOP56 ribonucleoprotein)
- PCNA (proliferating cell nuclear antigen)
- TNFRSF21 (TNF receptor superfamily member 21)
- TXLNA (taxilin alpha)
- PARP2 (poly(ADP-ribose) polymerase 2)
- CCNB2 (cyclin B2)
- ARHGEF3 (Rho guanine nucleotide exchange factor 3)
- PLK1 (polo like kinase 1)
- NFIL3 (nuclear factor, interleukin 3 regulated)
- TGFBR2 (transforming growth factor beta receptor 2)
- CDC42EP4 (CDC42 effector protein 4)
- KLK5 (kallikrein related peptidase 5)
- TIMM9 (translocase of inner mitochondrial membrane 9)
- IVNS1ABP (influenza virus NS1A binding protein)
- CEBPA (CCAAT enhancer binding protein alpha)
- IGKV1-5 (immunoglobulin kappa variable 1-5)
- BTBD3 (BTB domain containing 3)
- CLIC5 (CLIC family member 5)
- PNP (purine nucleoside phosphorylase)
- DNAJB1 (DnaJ heat shock protein family (Hsp40) member B1)
- IL32 (interleukin 32)
- ATP1B1 (ATPase Na+/K+ transporting subunit beta 1)
- USP22 (ubiquitin specific peptidase 22)
- TM4SF1 (transmembrane 4 L six family member 1)
- ID2 (inhibitor of DNA binding 2)
- PACSIN2 (protein kinase C and casein kinase substrate in neurons 2)
- SNRPB (small nuclear ribonucleoprotein polypeptides B and B1)
- SOX9 (SRY-box transcription factor 9)
- OSER1 (oxidative stress responsive serine rich 1)
- CA2 (carbonic anhydrase 2)
- REEP1 (receptor accessory protein 1)
- SCGB1D2 (secretoglobin family 1D member 2)
- NKX3-1 (NK3 homeobox 1)
- RAE1 (ribonucleic acid export 1)
- HMGCS1 (3-hydroxy-3-methylglutaryl-CoA synthase 1)
- KRT23 (keratin 23)
- RNF38 (ring finger protein 38)
- NXN (nucleoredoxin)
- POU2AF1 (POU class 2 homeobox associating factor 1)
- MAFF (MAF bZIP transcription factor F)

Gene set: LJP006 HEPG2 24H-alvocidib-10
